# Irinotecan (hydrochloride)_LoVo

Organism: Homo sapiens
Source: Harmonizome dataset Tahoe Therapeutics Tahoe 100M Perturbation Atlas
Set type: drug perturbation
Association: gene-drug perturbation associations by differential expression of gene following drug perturbation
Measurement: gene expression by RNA-seq

Irinotecan (hydrochloride) perturbation in LoVo cell line (Tahoe Therapeutics)

Increased expression (100):
PDE4D, SRRM2, FAT1, MDM2, KRT8, PRELID2, EEF2, RAD51B, MPRIP, BACE2, TPT1, RPL23, EPHA2, EIF4B, MYH9, RPL4, MSI2, CSTPP1, KRT18, HSPA8, THSD4, FOXP1, NACA, RPS6, ANXA11,
MGAT5, EEF1A1, NCOR2, CUX1, AOPEP, RPS12, RPL13A, NFIA, TNRC18, HLA-B, GCNT3, DENND1A, LGR5, HNRNPA1, AGAP1, DYNC2I1, DSPP, DNM2, LOC112694756, ZNF292, SMAD3, PTPRR, OSBPL3, PTPRB, ANKRD11,
SORL1, CTBP2, OGA, TNIP1, KDM4B, TBC1D8, CTNNA1, GMDS, FAM13A, RPL3, ETV6, AUTS2, DDB2, KLF5, AHNAK, ITGB4, EIF1, UGT1A6, EXOC4, IGF1R, GRB10, HDLBP, RNF213, RBM47, XPC,
SMYD3, BCL2L1, GNPDA1, MTHFD1L, PLEC, PLAC8, ASS1, KIAA1671, EIF4H, KLF3, RPLP2, WARS1, LAMB3, RFX3, RPL37A, ETNK1, RPS19, PLEKHA5, TSPAN8, RBM33, KIF16B, PAG1, MAML2, RPL35A, IMMP2L

Decreased expression (100):
- GAPDH (glyceraldehyde-3-phosphate dehydrogenase)
- HSP90B1 (heat shock protein 90 beta family member 1)
- RPS2 (ribosomal protein S2)
- LMO7 (LIM domain 7)
- HSPA5 (heat shock protein family A (Hsp70) member 5)
- TXNRD1 (thioredoxin reductase 1)
- EPS8 (EGFR pathway substrate 8, signaling adaptor)
- ITGA2 (integrin subunit alpha 2)
- POTEF (POTE ankyrin domain family member F)
- ERO1A (endoplasmic reticulum oxidoreductase 1 alpha)
- CD55 (CD55 molecule (Cromer blood group))
- ARIH1 (ariadne RBR E3 ubiquitin protein ligase 1)
- SLC7A11 (solute carrier family 7 member 11)
- MYO1E (myosin IE)
- SLCO1B3 (solute carrier organic anion transporter family member 1B3)
- ITPRID2 (ITPR interacting domain containing 2)
- GOLGA4 (golgin A4)
- VCL (vinculin)
- PHLDA1 (pleckstrin homology like domain family A member 1)
- ZSWIM6 (zinc finger SWIM-type containing 6)
- ERRFI1 (ERBB receptor feedback inhibitor 1)
- TNFRSF21 (TNF receptor superfamily member 21)
- SERPINB1 (serpin family B member 1)
- MYOF (myoferlin)
- CLINT1 (clathrin interactor 1)
- CANX (calnexin)
- S100A10 (S100 calcium binding protein A10)
- CLTC (clathrin heavy chain)
- ASPH (aspartate beta-hydroxylase)
- EREG (epiregulin)
- CHD1 (chromodomain helicase DNA binding protein 1)
- GALNT3 (polypeptide N-acetylgalactosaminyltransferase 3)
- RAB7A (RAB7A, member RAS oncogene family)
- TAF1D (TATA-box binding protein associated factor, RNA polymerase I subunit D)
- ATF4 (activating transcription factor 4)
- CLOCK (clock circadian regulator)
- SPAG9 (sperm associated antigen 9)
- NPM1 (nucleophosmin 1)
- NAMPT (nicotinamide phosphoribosyltransferase)
- TJP1 (tight junction protein 1)
- CSNK1A1 (casein kinase 1 alpha 1)
- TMSB10 (thymosin beta 10)
- SHROOM3 (shroom family member 3)
- ANXA2 (annexin A2)
- AREG (amphiregulin)
- PDIA3 (protein disulfide isomerase family A member 3)
- ARHGAP29 (Rho GTPase activating protein 29)
- TAX1BP1 (Tax1 binding protein 1)
- LDHA (lactate dehydrogenase A)
- AP3B1 (adaptor related protein complex 3 subunit beta 1)
- PKM (pyruvate kinase M1/2)
- RAP1B (RAP1B, member of RAS oncogene family)
- KCNK1 (potassium two pore domain channel subfamily K member 1)
- HSP90AA1 (heat shock protein 90 alpha family class A member 1)
- OXSR1 (oxidative stress responsive kinase 1)
- UBA6 (ubiquitin like modifier activating enzyme 6)
- COG5 (component of oligomeric golgi complex 5)
- PNRC1 (proline rich nuclear receptor coactivator 1)
- GOLGB1 (golgin B1)
- GOLT1B (golgi transport 1B)
- RTN4 (reticulon 4)
- RBM39 (RNA binding motif protein 39)
- DSG2 (desmoglein 2)
- TMEM263 (transmembrane protein 263)
- CCNL1 (cyclin L1)
- CCND2 (cyclin D2)
- PIK3C2A (phosphatidylinositol-4-phosphate 3-kinase catalytic subunit type 2 alpha)
- HMGCS1 (3-hydroxy-3-methylglutaryl-CoA synthase 1)
- LIMA1 (LIM domain and actin binding 1)
- PTPRG (protein tyrosine phosphatase receptor type G)
- MORF4L2 (mortality factor 4 like 2)
- UGCG (UDP-glucose ceramide glucosyltransferase)
- USP53 (ubiquitin specific peptidase 53)
- PGM3 (phosphoglucomutase 3)
- TC2N (tandem C2 domains, nuclear)
- ARL5B (ARF like GTPase 5B)
- ATP2B1 (ATPase plasma membrane Ca2+ transporting 1)
- EZR (ezrin)
- EPCAM (epithelial cell adhesion molecule)
- DUSP5 (dual specificity phosphatase 5)
- ARHGAP5 (Rho GTPase activating protein 5)
- MUC13 (mucin 13, cell surface associated)
- EIF4G2 (eukaryotic translation initiation factor 4 gamma 2)
- CCNYL1 (cyclin Y like 1)
- ASNS (asparagine synthetase (glutamine-hydrolyzing))
- SKP1 (S-phase kinase associated protein 1)
- RPLP1 (ribosomal protein lateral stalk subunit P1)
- NEDD4L (NEDD4 like E3 ubiquitin protein ligase)
- UGDH (UDP-glucose 6-dehydrogenase)
- PCDHB16 (protocadherin beta 16)
- ANKHD1 (ankyrin repeat and KH domain containing 1)
- DNAJA1 (DnaJ heat shock protein family (Hsp40) member A1)
- WWC1 (WW and C2 domain containing 1)
- MBNL1 (muscleblind like splicing regulator 1)
- CYP51A1 (cytochrome P450 family 51 subfamily A member 1)
- SUCO (SUN domain containing ossification factor)
- TM9SF3 (transmembrane 9 superfamily member 3)
- SRP54 (signal recognition particle 54)
- DNAJC3 (DnaJ heat shock protein family (Hsp40) member C3)
- AKAP9 (A-kinase anchoring protein 9)
